Organism: Mus musculus
Source: Enrichr library RNAseq Automatic GEO Signatures Mouse
Set type: genes differentially expressed between conditions of a GEO RNA-seq study

Up-regulated or higher (250):
4833420G17Rik, Adamts6, Adar, Adgre1, Adrm1b, Agrn, AI607873, Aida, Ankfy1, Apobec1, Apobec3, Apod, Apol9a, Apol9b, Arid5a, Ascc3, Asns, Atf3, AW011738, Axl, B2m, Bcl2a1d, Brd2, Bst2, C1qa,
C1qb, C1qc, C2, C3ar1, Cars1, Cbr1b, Ccl12, Cd180, Cfb, Clec2d, Cmpk2, Cmtr1, Csf1, Csf1r, Ctsb, Ctsc, Ctsd, Ctss, Ctsz, Cx3cr1, Cybb, Dcp2, Ddx24, Ddx60, Dhx58,
Dock2, Dtx3l, Eif2ak2, Elf1, Epsti1, Erap1, F830016B08Rik, Fcgr1, Fcgr4, Fgl2, Fos, Gbp11, Gbp2, Gbp3, Gbp4, Gbp5, Gbp6, Gbp7, Gbp9, Gm14416, Gm18301, Gm28043, Gm43802, Gm5431, Gm5970,
Gm6548, Gm6863, Gm8810, Grn, Gvin2, Gvin4, H2-Q4, H2-T10, H2-T22, H2-T23, H2-T24, H2-T27, Hck, Helz2, Herc6, Herpud1, Hexb, Ifi203, Ifi204, Ifi206, Ifi209, Ifi211, Ifi213, Ifi27, Ifi27l2a,
Ifi35, Ifi44, Ifih1, Ifit1, Ifit1bl1, Ifit2, Ifit3, Ifit3b, Ifitm3, Igtp, Inpp5d, Irf1, Irf7, Irf8, Irf9, Irgm1, Irgm2, Isg15, Itm2b, Lamp2, Laptm5, Lgals3bp, Lgals9, Lgmn, Lmo2,
Ly6a, Ly6c1, Ly6e, Lyz2, Map2k1, Mitd1, Mndal, Mov10, Mpeg1, Ms4a4c, Ms4a4d, Ms4a6b, Ms4a6c, Msn, Mthfr, Mx1, Mx2, Nmi, Nampt, Nckap1l, Nub1, Oas1a, Oas1b, Oas1g, Oas1h,
Oas2, Oas3, Oasl1, Oasl2, Ogfr, Parp10, Parp12, Parp14, Parp9, Pde3a, Perm1, Phf11b, Phf11d, Pik3ap1, Plac8, Pld4, Plek, Pml, Pnpt1, Ppp4r4, Psmb10, Psmb8, Psmb9, Psme1, Psme2,
Psme2b, Ptprc, Rbm43, Rigi, Rnf213, Rnf31, Rsad2, Rtp4, Samd9l, Samhd1, Serp1, Sesn2, Spp1, Shfl, Shisa5, Siglec1, Slc15a3, Slc3a2, Slc7a3, Slfn1, Slfn2, Slfn4, Slfn5, Slfn8, Slfn9,
Socs1, Sp100, Sp110, Stat1, Stat2, Tap1, Tap2, Tapbp, Tcirg1, Tdrd7, Tent4a, Tent5a, Tgtp2, Themis2, Tlr2, Tlr3, Tlr7, Tlr9, Tmem106a, Tmem184b, Tnfrsf1b, Tnfsf10, Tor1aip1, Tor3a, Trim12a,
Trim12c, Trim17, Trim21, Trim25, Trim26, Trim30a, Trim30d, Trim34a, Trim34b, Trim56, Trim66, Tspo, Tyrobp, Uba7, Ube2l6, Unc93b1, Usp18, Usp25, Vav1, Vtn, Vwa5a, Xaf1, Zbp1, Zc3hav1, Znfx1

Down-regulated or lower (250):
9330159F19Rik, Actb, Actg1, Adcy1, Add2, Agt, Akt3, Amph, Ank, Ankrd13b, Ankrd45, Apba2, Apc, Apc2, Arhgap21, Atp5mc2, B3galt5, B4galt2, Basp1, Bcl11b, Bcl7a, Bcl9, Bhlhe22, Bmerb1, Brinp3,
C77370, Cadm1, Calm1, Camk4, Camkk2, Cbln1, Ccng2, Cd163, Cd24a, Cdh11, Cdh2, Cdh8, Celf5, Cep170, Chl1, Cracd, Crym, Cxcr4, D630045J12Rik, Dclk1, Dcx, Ddah1, Ddn, Ddx6, Dlx1,
Doc2b, Dock9, Dpysl2, Dpysl3, Dpysl5, Dsc3, Dstn, Dynlt1b, Dynlt1c, Ednrb, Eeig2, Efnb3, Entrep2, Epb41l1, Epha3, Ephb2, Erbb4, Erc1, Fam81a, Farp1, Faxc, Fbn2, Fgf13, Fign, Fkbp1a,
Fnbp1l, Foxg1, Frem2, Frrs1l, Fscn1, Gabra5, Gabrb1, Gas7, Gm12033, Gm12693, Gm14434, Gm21698, Gm28036, Gm4724, Gm6254, Gm8956, Gm9726, Gnao1, Gng7, Gnl3l, Gpd2, Gpm6b, Gria1, Grin2b, Grm3,
Grm5, H3f3a, Hba-a1, Hecw1, Hes5, Hip1, Hmgcll1, Hunk, Ids, Ireb2, Irs4, Islr2, Itsn1, Kif3a, Kitl, L1cam, Ldb2, Lhx6, Lhx9, Lingo1, Lmo3, Lrrc75b, Lrrc8a, Lrrc8b, Lsm14b,
Map1b, Map9, Mapre2, Mapt, Marchf6, Marcks, Matcap1, Megf9, Mest, Mex3b, Mex3d, Mgat3, Midn, Mllt11, Mmp24, Mrc1, Mtcl3, Ncs1, Necab1, Nedd4l, Neurl1b, Neurod6, Nhsl1, Nipa1, Nnat,
Nptxr, Nr2f1, Nr4a3, Nras, Nrep, Nrp1, Nrxn1, Nsg1, Nsmf, Nwd2, Olig1, Pabpc1, Panx1, Paqr8, Pcdha5, Pcdha6, Pde10a, Pdgfra, Phf24, Plppr5, Ccn3, Plxnd1, Pnrc1, Ppp2r2c, Prox1,
Psd, Ptprz1, Rab31, Rad23b, Raph1, Rbfox2, Reep1, Rev3l, Rgma, Rlbp1, Rnf24, Robo1, Rpl31, Rpl39, Rprm, Rps27a-ps3, Rps6ka2, Rtn1, Rtn4, Rtn4rl1, Sacs, Satb1, Satb2, Scn2a, Scn3b,
Sema3a, Sgsh, Shisa6, Slc29a4, Slc39a10, Slc5a7, Slc6a11, Slitrk5, Snca, Snn, Sox2, Spag9, Sphkap, Srcin1, Srgap1, St6galnac5, St8sia2, Stmn2, Stum, Sv2b, Syt11, Syt7, Tbc1d16, Tcaf1, Tenm1,
Tmeff1, Tmem181a, Tmem181b-ps, Tmod2, Tnfrsf21, Tuba1a, Tubb2a, Tubb2b, Tubb3, Tubb4a, Tubb5, Ube2d1, Ube2g1, Vash2, Vezt, Wnk3, Zbtb18, Zcchc24, Zdhhc2, Zfp1009, Zfp174, Zfp46, Zfp960, Zfta, Zic4

Set: Viral Zikv Zika Virus GSE89069 1
Study: GSE89069
